Organism: Homo sapiens
Source: Harmonizome dataset LINCS L1000 CMAP Signatures of Differentially Expressed Genes for Small Molecules
Set type: small molecule perturbation
Association: gene-small molecule associations by differential expression of gene following small molecule perturbation
Measurement: gene expression by L1000 assay

Increased expression (142):
1060P11.3, ABAT, AKR7A3, ALDH1A3, ALDOB, ANO1, ANXA10, AREG, ARHGEF2, ASNS, ATF3, ATF4, ATP2A3, AZGP1, BHLHE40, BRD2, BTG1, C5AR1, CA2, CCNG2, CD1E, CD24, CD40, CD52, CD9,
CEBPG, CES2, CFP, CHST15, CLC, CLDND1, CLEC10A, CLEC2B, COL11A1, COL9A3, COXFA4L2, CRIP1, CSTA, CYP1B1, DCN, DDIT4, DUSP5, DUSP6, EFHD1, EIF5A, EMP1, FAM171A1, FHL1, FMO3, FN1,
FOSL1, GABRP, GEM, GOLGA8A, GOLGA8B, H1-0, HBB, HLA-DPA1, HSPA6, IER3, IFI27, IFI6, IGFBP2, INHBA, INPP1, INSIG1, IRF9, JUND, KCTD12, KCTD5, KLF6, KLHL21, KRT14, KRT17, KRT5,
KRT6B, LDB3, LDLR, LGALS4, MAFB, MAFF, MAP1LC3B, MFAP5, MTSS1, MXI1, NT5E, NUPR1, OLFM4, PALLD, PAN2, PCK2, PLAU, PMAIP1, PMP22, PRNP, PTGER4, PTN, RAB31, RALGDS, RCBTB2,
RELB, RGS2, RIOK3, S100A2, SCG5, SCGB1D2, SCGB2A2, SCN3A, SDC4, SERPINB5, SFN, SGK1, SHMT2, SLC38A1, SLC6A8, SNAI2, SOX4, SOX9, SRC, ST18, STC2, SULF1, TBC1D9B, TFF1, THBS1,
TMEFF1, TMEM158, TMEM259, TPP1, TRIB1, TSPAN1, TUBA1A, TUBB2A, TXNIP, UPP1, VCAN, VEGFA, VIM, VNN1, WDR45, ZBTB18, ZNF91

Decreased expression (101):
ABCC4, ACACA, AFF1, AKAP7, AKR1C1, ALDH1A1, ALG8, AMD1, ANP32E, ASCC3, ATIC, ATP1A1, AURKA, B3GNT1, BAMBI, BLVRA, BMPR1A, CARMIL1, CCNA2, CCND2, CCNF, CFI, CHL1, CLNS1A, COA1,
DDX10, DIRAS3, DLD, ENC1, ENDOD1, FGF13, FLRT3, FNDC3B, GALNT10, GRWD1, HES1, HLTF, HOPX, HS2ST1, ITM2A, JADE2, KIF20A, LAMC1, LAPTM4B, LMO2, LPCAT1, MAP3K4, MBNL1, MBOAT7, MLEC,
MYO10, NCALD, NEDD9, NME4, NRCAM, ORC5, PHACTR2, PIK3C2B, PIP4K2B, PIP5K1B, PLK1, PON2, PPARG, PRSS23, PTDSS1, PUDP, QPRT, R3HDM1, RAPGEF2, RBPMS, RREB1, RRP1B, RRS1, S100A11, SAMM50,
SLC11A2, SLC26A2, SLC35F2, SLC75A1, SLPI, TCIM, TFRC, TIAM1, TLE1, TLK1, TMEM100, TMEM135, TMEM164, TNIK, TRIM14, TRIM24, UBE2E1, UCP2, UNC13B, WDR12, WFS1, WIF1, WNT5A, XPO7, YLPM1,
ZMYM2

Gene set: BRD-A02481876_Importazole_AGS_6.0_h_60.0_um
